Set: CRCGN010_HEPG2_24H:K20
Species: Homo sapiens
Database: Harmonizome dataset Carcinogenome Chemical Perturbation Carcinogenicity Signatures
Description: p,p'-dichlorodiphenyl sulfone 20.2 um perturbation at 24 h in HEPG2 (Carcinogenome)
Set type: small molecule perturbation
Association: gene-small molecule perturbation associations by differential expression of gene following small molecule perturbation
Measurement: gene expression by L1000 assay

Increased expression (25):
ABCC5, GSTZ1, UBQLN2, PPARG, RELB, ST3GAL5, CRTAP, NR3C1, NMU, TREM1, NOSIP, EVL, GNAI1, DIPK1A, CLPX, HLA-DMA, PHKG2, HEBP1, MCUR1, PNKP, MAPKAPK5, STAP2, AMDHD2, ARID4B, HERC6

Decreased expression (34):
- TRIB3 (tribbles pseudokinase 3)
- TARBP1 (tRNA guanosine 2 -O-methyltransferase TARBP1)
- GOLT1B (golgi transport 1B)
- SLC7A5 (solute carrier family 7 member 5)
- IARS2 (isoleucyl-tRNA synthetase 2, mitochondrial)
- GNAS (GNAS complex locus)
- HERPUD1 (homocysteine inducible ER protein with ubiquitin like domain 1)
- PCCB (propionyl-CoA carboxylase subunit beta)
- ZNF586 (zinc finger protein 586)
- DNAJA3 (DnaJ heat shock protein family (Hsp40) member A3)
- CCNB1 (cyclin B1)
- UGDH (UDP-glucose 6-dehydrogenase)
- OXA1L (OXA1L mitochondrial inner membrane insertase)
- PPP2R5E (protein phosphatase 2 regulatory subunit B'epsilon)
- VAT1 (vesicle amine transport 1)
- STUB1 (STIP1 homology and U-box containing protein 1)
- SLC35F2 (solute carrier family 35 member F2)
- ERC2 (ELKS/RAB6-interacting/CAST family member 2)
- YME1L1 (YME1 like 1 ATPase)
- DERA (deoxyribose-phosphate aldolase)
- ITGB1BP1 (integrin subunit beta 1 binding protein 1)
- DDX3Y (DEAD-box helicase 3 Y-linked)
- CD320 (CD320 molecule)
- STX4 (syntaxin 4)
- MYL9 (myosin light chain 9)
- CD58 (CD58 molecule)
- PCNA (proliferating cell nuclear antigen)
- CCNB2 (cyclin B2)
- TLE1 (TLE family member 1, transcriptional corepressor)
- NT5DC2 (5'-nucleotidase domain containing 2)
- DIPK2B (divergent protein kinase domain 2B)
- DDIT4 (DNA damage inducible transcript 4)
- PGM5 (phosphoglucomutase 5)
- SNX11 (sorting nexin 11)
